BRD-K99210277
Homo sapiens, Harmonizome dataset LINCS L1000 CMAP Chemical Perturbation Consensus Signatures

Set type: small molecule perturbation
Association: gene-small molecule associations by differential expression of gene following small molecule perturbation
Measurement: gene expression by L1000 assay

Increased expression (222):
HLA-DPA1, HLA-DMA, HLA-DRA, HLA-DRB6, FUT2, HLA-DMB, POT1, RGS10, CALU, F2RL2, PMP2, BAG1, LOC202181, TYR, H2AC13, ECI2, CCL2, SEC23IP, MKRN3, SLC5A7, ARPC1A, CYBRD1, ADCYAP1R1, RGS1, S100B,
ADK, IFT52, AK2, ITM2C, HLA-DRB1, B2M, FTL, SYNGR2, H2BC9, UBA6, TSPAN3, RNF114, CD1A, SENP7, MAOA, GPD2, VAMP8, NAAA, GPRIN2, F13A1, TPD52L1, MS4A4A, TFG, GDNF, PDCD6,
DOCK1, PCDHGB6, HTATIP2, PSMD8, GTF2H1, C1QA, H2AC14, CTSC, SFTPD, USP39, ARL3, APLP2, PKLR, DSPP, ADTRP, APAF1, PTP4A1, CYB5A, TRPC2, MRPL17, LAMA1, RGS9, MYCBP, FCGBP, INPP1,
IFNA17, PFKFB4, FAT1, DUOX1, CDC123, RNASE6, PFDN2, PSMA1, FMO5, ITPRID2, SLC7A6, TAPT1, SPINK5, MCOLN3, ATP6V1F, FBXW10B, DSTN, DNM3, SNRNP40, CTNNA1, VIM, MAPRE1, RETSAT, CR1, ERCC8,
NECAP2, SCN5A, DONSON, ALX1, MS4A6A, CETN2, LRRC23, UBE2V1, ULBP1, RRAS, IRF8, FAM107A, PTPRM, SLC17A5, RPL13A, TBX6, PSMA7, DAD1, ILF2, NUP160, HHEX, GPX3, PRKAG1, PTENP1, PAPPA,
GLIPR1, SEMA4F, PXMP2, LRRC1, TFPI, PGLYRP4, CFAP70, RAB4A, SAE1, GART, POM121L2, TRPC4AP, CNN3, PALLD, FGG, DAZAP2, SIT1, PLCG1, GDE1, CYB5B, POLDIP2, RAB5IF, TSPAN1, PLA2G4C, ZFYVE21,
RER1, SRGN, PSAP, CALCRL, ETHE1, RPN2, CSTB, MATN4, LPXN, MIA, MMP26, GSTA4, AHCYL2, EPS8, MDH1, NUP205, RHEBP1, PRPF39, CHMP2A, ARFIP2, TFPI2, PDCD6IP, ATP5F1C, PROCR, AP3B1,
KRT34, FRMD4A, PROS1, CARTPT, PLA2G4A, CST6, RPL11, HLA-DQB2, PRMT5, TLR2, LPCAT3, SSB, WDR48, UXT, CR2, OR2B6, GRIA2, PMM1, SPTLC2, NAA11, AMELY, LRRFIP2, MRAS, PRNP, RBBP4,
KCNG1, NPM3, PGC, LGALSL, TSEN34, MRPS12, SKIC8, LRIG1, PDE6D, HIF3A, CLDND1, TFDP3, IGFBP7, POFUT1, ASPH, CD1E, ATP4A, DPH5, YWHAB, OSGEPL1, GEMIN2, UGP2

Decreased expression (185):
AGL ZNF395 USP22 EGR1 ERBB4 PSMD5 MTMR9 CYRIA UBE3A COL11A1 CTRL ATP11B SORL1 RNF44 CHN2 ZMYM2 ARSL MAN2A2 GMEB1 PCGF3 PER2 ADAMTS5 DPYSL3 COL5A2 CNNM3
YARS2 BTN1A1 LRRC2 RBM41 ZFPM2 SLC38A1 LGR4 G3BP1 DNMT3L KCNMB2 PEX26 FAHD2A E2F3 FOXM1 DKFZP586I1420 USP3 UTF1 CERK PIP5K1C TREM1 TNFAIP6 MAP2K4 ZBED1 INTS3 MINK1
SPAST CLPS OMD GALNT1 NAA50 NUP50 KRAS CEP63 CLPX SLC38A10 CPA1 PLEKHG3 USP32P2 IQSEC1 FNBP1 NAA60 BICRAL FGF12 CACNG4 DUSP26 MOK FEN1 ZIC3 HIC2 KIAA0232
TMX4 GTSE1 PID1 WT1 CHRM3 AQP9 CDK14 INTS6 PBRM1 PLXNA1 PAIP2B GID4 LIN28A CYP4F3 PI4KB ARSA VPREB1 CTRC MCM5 TRIB2 APC PTPN4 BRD1 CRISP2 HS3ST3A1
RRM2 RESF1 CCNF CAMKK2 ADAM30 MAP3K4 RABGAP1L PPP2R2A TRIM29 CREBBP PATZ1 SF3A2 MAML1 DGCR8 BAZ2A ADD2 OLFM4 JUP TTBK2 CELA3B SUSD6 TRPS1 CILP GOLGA8A TUT7
SOS2 VPS13C CNMD STS AKAP10 GYG1 DALRD3 FPR2 WBP11 SNX7 KRTAP5-9 TBC1D10B ZNF580 SLC12A6 SLC12A2 ENTREP2 THPO IL1RN PARP8 SPOCK1 LRRC47 MISP SLC38A2 PDZRN4 RPRD2
STAG2 IDS FAF2 FOXH1 BIK ZNF200 MAPK1IP1L LIMK2 EGR2 SRPRB TRAPPC8 GLG1 ATF5 KIAA0930 KCTD3 THY1 PDCL PCDHA9 KLF13 FOSB FXR1 CTCF SLC16A2 PAN2 NBL1
DNAJB12 CCN5 COMP CNTN1 TP63 ZNF668 PLBD1 INS METTL22 OPRPN
